Organism: Homo sapiens
Source: Harmonizome dataset LINCS L1000 CMAP Signatures of Differentially Expressed Genes for Small Molecules
Set type: small molecule perturbation
Association: gene-small molecule associations by differential expression of gene following small molecule perturbation
Measurement: gene expression by L1000 assay

Increased expression (46):
FOSL2 BHLHE41 COL6A2 GNLY NBL1 CDKN1B ATF3 KLRK1 GALNT3 CDK5R1 IGFBP7 DUSP3 CCL5 CDC42EP3 RIPK2 MBNL2 CASP10 1060P11.3 CEBPD CLEC2B IFI16 TIMP2 OPTN CTBP2 SPARC
DNAJB9 MAFF THBS2 VNN1 PRNP TUBA4A IPO13 CCNF CDH1 H2BC8 GREM1 CD9 RELB STAR DUSP5 CD24 SHOX2 CHIC2 MYBL1 CITED2 SERPINE1

Decreased expression (33):
APOD, CD320, CD59, CDK6, CEBPA, CHMP4A, CLU, COBL, CTTN, DSP, ENO1, GLDC, GSTA4, HCLS1, HEY1, HMOX1, IGFBP6, ISOC1, MAOB, MTUS1, NDUFV1, NRCAM, NRIP1, PDGFD, PDLIM2,
PENK, POLD4, POLG2, SEPHS2, TENT5A, TNIP1, TPD52L1, ZNF586

Gene set: BRD-K30849099_-666_HEPG2_6.0_h_10.0_um
